Organism: Homo sapiens
Source: Enrichr library Sciplex Drug Perturbation Signatures 2025
Set type: genes differentially expressed after treatment with a drug or compound
Resource: https://jaspar.elixir.no/

Up-regulated or higher (499):
AZIN1, ARHGAP32, MYOF, PHKA2, GALNT15, GIGYF2, DNAJC9, ARHGDIA, ATP2A2, RPL30, CXXC1, KIF21A, KAT6A, TRIM9, CMC1, ASPM, DCAKD, MRTFA, SIPA1L3, FAM222B, OS9, UBR1, MBD4, MTIF2, ATRN,
CANX, SIPA1L1, NAA35, UBE2R2, AHNAK, CLSTN1, RPL15, SYTL2, TACC3, HDAC4, CENPF, DENND5B, HGD, TMED3, NAMPT, COX7B, CLPB, UGGT1, TPI1, ADAM17, ATAD2, TRAM2, GLG1, NELFB, MPV17,
EPHX1, DIS3L, APLP2, ATRX, PPDPF, KEAP1, AHSA1, NTRK3, MYO10, CLPTM1, TBC1D5, MRPL13, CUL3, LETM1, CDK8, ERMP1, PSMD8, NPEPPS, TTI1, LOC112694756, MBOAT7, MASTL, NCAPD2, NEDD9, UBQLN1,
HSP90AA1, NSMCE2, ATP1B3, BNC2, FRA10AC1, TMSB4X, MRPL30, EEF2K, POLA1, VMP1, FIGN, P3H4, ACOT9, SND1, COX7A2, COX8A, RPS6KA3, RAD52, CALM1, LRCH3, HM13, VTI1A, IFT81, DENND2B, CDK6,
C1GALT1, ZC3H7B, EPN2, CPEB4, SLC38A6, UBE2G1, CLIP1, SELENOI, ERP44, ELMOD3, CUX1, TOP1, OSGIN2, AHI1, UBE2N, AREG, SH3KBP1, CENPP, SFXN4, NEK9, EXOC6B, VPS13A, LPCAT3, CALD1, PDIA3,
BTBD7, CMTM6, HSP90AB1, SERBP1, ADD1, CCND3, POU2F1, CHLSN, RFX3, TMSB10, USP9X, DNMT3A, ZFR, DNAJA1, AKR1C3, LARP1, NDUFS1, CHD4, KANSL1, GAPDH, PTOV1, TRIM44, KPNA6, ANKLE2, BCL11B,
NRP1, FAF2, COX6C, PDE4B, IPO9, EPAS1, EP400, MGST1, DYNC1LI2, MRPS18A, SKAP2, RAD9A, RBM47, GNPTAB, SRPK2, RFX2, KRT18, SLC30A9, EXOC4, NAP1L1, TGOLN2, DOCK1, RESF1, SPTLC2, WNK1,
NUP62, OXR1, JOSD2, SUPT20H, TMED10, YTHDF3, PRDX3, MCM3AP, GATB, CD81, ATRAID, VKORC1L1, ALG12, DST, KRT7, EIF4B, SCAPER, ACTN4, GLIS3, RPL8, SLX4IP, HECTD1, EDRF1, BASP1, ABCC2,
TMEM33, PCDH9, GTF2IRD1, PITPNC1, CDK12, LRRFIP1, FASTKD1, SNRNP70, KIF5B, CCDC66, TIMELESS, MAP3K20, SAE1, ABL1, DSCC1, TAF12, NR5A2, CNTN1, SCD, RBM20, FXYD5, AKR1B1, ZNF609, TXNRD1, ZBTB20,
UGDH, ZBED3, PPP2R2C, TMED8, MKI67, NRCAM, OAZ1, SCAF11, TOM1L1, ANKRD17, XPO1, DMXL1, AP2B1, CHST3, PBK, RPL32, TRIP4, TULP3, KRT8, ACSS2, DFFA, XPA, FASN, SLC35F2, WDR35,
DCAF10, HS2ST1, NEO1, PSMC4, DNAAF9, TEAD1, GDI2, LSM4, FZD8, PLCH1, ITGA2B, RCOR3, NPLOC4, NTMT1, NOLC1, SLC47A1, UBE2K, FRYL, FADS2, ADGRG6, AHCYL2, TMTC3, ABTB3, ABI2, MAP3K13,
RAD51B, KRT81, ARID2, NUBPL, HDAC8, BRCA1, HSPA5, PKM, BSG, ZNF281, PLEKHB2, IQCB1, CAMK2D, GSTCD, ST3GAL2, SF3A3, BTRC, RTTN, ADAR, ATP6V0E1, DENND1A, NCKAP1, SNRNP200, PARD6B, CUTA,
LDLR, KNOP1, SEC63, RPS6KC1, DCTN1, NSUN3, ADD2, ECE1, MTHFD1, PSMB2, TJP1, YWHAE, IKBIP, MRPS7, FAM107B, PGRMC1, SDHA, ZKSCAN1, DOCK5, FLNA, SFSWAP, AARS1, HMG20A, FAM120C, GNB1,
CDKL5, PHIP, FTO, PTBP3, DTNB, RPS29, CCT3, TMEM94, TAF15, ATP6V1D, MMAB, PTPRJ, RAB10, FAM193B, ORC3, HMMR, PPIA, RERE, EDN1, GCLM, HUWE1, ELP4, CBX5, RPL39, NAP1L4,
PTGR1, RRBP1, SH3RF1, ATXN1, WDR33, NKAIN3, POLK, DCBLD2, BRWD3, WDR62, ENO1, SEMA3A, HELLS, EIF1, MAP7, MAML3, HJURP, NAA40, FAT1, PYGB, ATP8B1, RPL7A, SH3GL1, PDE4D, PKN2,
ZSWIM6, H2AX, MAPKBP1, PEG10, JPT1, CINP, FKBP11, NPRL3, NEBL, SSNA1, RPLP2, PLEC, SUCLG2, PAWR, POFUT1, MGME1, TMBIM6, RPL34, EXOSC1, FAU, CD151, CEP128, KTN1, LRP8, CLSPN,
LDHA, PPP2R2A, MBTPS2, NPC1, TNFRSF1A, IGF2BP3, SPTSSA, CNOT6, GEN1, EIF2B3, MAST2, SLC38A10, XRCC6, TM7SF3, B4GALT1, DSC3, NPAS2, ALG3, ATP2B1, HNRNPA1, ATP7A, BPTF, INTS7, SLC6A6, HNRNPDL,
NEDD4L, TIAL1, ARHGAP21, CEP192, VCP, EIF4E, DHTKD1, TUBB, SLC7A1, TPCN1, TRERF1, SLC11A2, COX4I1, PAFAH1B1, CACNA2D1, FOXK2, SIL1, DYNC1LI1, IGF1R, PEMT, MAP2K1, ITGA2, KIFC3, LMBR1, CLOCK,
LSM14A, CUL4A, WWTR1, ACAP2, RARS2, DIP2B, PFN1, MYO5C, LAMC1, PLEKHM3, AGFG1, CDK5RAP2, PPP6R3, FGG, VGLL3, TAMM41, RBMS2, SLC9A1, PRPSAP2, DLG5, ACTG1, CEP250, ZNF207, ZNF608, BICD1,
CUEDC1, RBFOX3, DSTN, SHCBP1, SETD2, LACTB2, F2R, ITPA, SNX13, NME1, VPS13B, WDR27, UBE2E1, ATIC, TNRC18, RPLP1, NRIP1, GART, MAPKAP1, IL13RA1, MAP1B, PRKD1, PEAK1, MAP4K3

Down-regulated or lower (500):
BTG1, RBPMS, ALDH3A1, PLCB4, KIAA0319, ANK3, TNFRSF10B, USP53, BMPR1B, EFNA5, IREB2, LMNA, WWC1, ATG7, TGIF1, SLC35F3, RSRC1, PTPRA, MYO5A, ABCC3, HECTD4, LRRFIP2, FAM133B, MLEC, NCKAP5,
UHRF2, TFG, ERC2, ZFP14, MAP3K1, OSBPL3, OGA, GNAQ, MYADM, LRP6, RASA2, LIMCH1, PHTF2, MED13L, ARMH3, SERINC5, FHIT, CSNK2A2, UBE2H, ANKRD27, ACBD6, PDE10A, NR4A2, MLLT3, QSER1,
CDC42BPB, RBM6, PTPN4, NCOR1, TNKS2, SNX9, NVL, ADGRA3, SFTPA2, PSMD11, PHLDB2, GSAP, LRPPRC, ACAD10, THOC2, RALGAPB, APP, DDB1, BCAS3, NSD2, TRAPPC9, SECISBP2, CDC42SE2, SLC4A4, ETFA,
PLA2G4A, HSPG2, RBBP8, SLC35D4, SEPTIN10, L2HGDH, ENAH, TCP11L1, PPP1R9A, FLOT2, NRG1, RNF43, GDF15, VPS53, PPP4R3B, UCK2, BIRC6, DENND5A, FN1, PLS1, KIF14, AP4E1, RBFOX2, CMIP, NUMB,
MYCBP2, ARFGEF1, TGFBR2, TPT1, SEC23A, TTC7A, VCL, LPP, PTP4A1, PCSK6, ST6GAL2, ACVR1, MYDGF, ACTR3, IGFBP4, GOLGB1, B3GNT3, EHBP1, SYT1, PICALM, TCERG1, WARS1, PARD3, LRRK1, ZNF652,
MPG, PTPRM, XPC, ALS2, WDR26, ABCC1, GOLM1, MEGF9, FILIP1, RBM33, PCNX2, NEDD4, ATAD2B, PLD5, USP15, TSPAN15, KLF12, LONP1, PDS5A, AKR1C1, AVPI1, ABL2, PIBF1, PLIN4, LSG1,
SPATA17, ICE2, AKR1C2, C5, HNRNPH1, SH3PXD2B, NFIB, AP1G1, ITPRID2, DCLK2, SPAG9, PTPN12, TRNT1, KPNB1, MUC5B, DOCK4, SLC39A11, URI1, TMC7, RNF19A, TMEM117, GOLGA4, PTGES2, EGLN1, PCSK5,
PTP4A2, ABTB2, MED13, KLF13, ALDH2, PDPR, KIAA0232, PABPC1, PPHLN1, ZFHX3, GLS2, NCOA7, ABCC4, TRIO, HSPH1, RAB2A, GSR, MUC5AC, DNAH14, RALGAPA1, BOD1L1, USP3, CATSPERB, AK3, CDK19,
TCF20, PRPF8, HIPK2, AOPEP, CCNK, ATF7IP, INPP4B, BAIAP2L1, VCAN, MYO18A, TBC1D8, ACOX1, HECW1, UBASH3B, TMEM41B, SLC25A43, FER, KLF6, SLC23A1, TACC1, CA12, PSME4, EFR3A, BRCA2, MAGI3,
PXDN, MAPK1IP1L, ANXA4, TMOD3, TCF7L2, SLC25A2, PALLD, KCMF1, UNC13B, ANKRD11, PHC3, EPC2, TALDO1, LARS1, APTX, JUP, PLCXD3, CORO2A, CFH, EML4, SLC22A23, ELOF1, NUAK1, CTSD, MSI2,
KIAA1549, SMURF2, SPG11, RABL6, ATP1B1, COMMD10, IBTK, RPL29, RORA, REV3L, PHLPP1, PM20D1, YAF2, DUSP4, ECT2, CNOT10, USP13, MDN1, THSD7A, SERPINE1, EPS15, PCNX1, RPS7, TUT4, LARP4,
MTUS1, LPAR1, RHOQ, DSG2, LITAF, PPP2R2D, RPL13A, FOXP1, DENND4C, AGPAT3, PIKFYVE, YWHAZ, LTBP1, COBL, FAF1, SEPTIN9, VPS13C, SLC44A1, GPCPD1, CPLANE1, SRBD1, TPM4, USP48, DOCK9, DSCAM,
ALDH1A1, AUTS2, SENP6, LDLRAD3, MICU1, ARL15, FTL, PKP4, PARD3B, ATOSA, CD46, CAPN2, KLHL18, TRIM16, ZFP36L2, DPP8, ITCH, SEL1L3, LGR4, ARID1A, LRMDA, ANKAR, PPP2R5E, CBR1, LYRM4,
SETD7, ZNF236, RNF149, CSTPP1, FMNL2, SETD5, DROSHA, BLM, ARHGAP26, ITGB4, CADM2, ZSCAN5A, TRA2B, CP, IFT43, FNBP1, SRRM1, RBM39, MRPS34, MEIS2, GRB14, VPS8, NR3C1, SKIL, GPR39,
ASPH, PSD3, MDM2, ATE1, NUFIP2, TRAM1, DUSP16, DOCK10, ELF2, ZC3HAV1, ANKRD52, EPB41L1, ATG10, RPL23A, MUSK, BCAT2, KPNA4, WDR44, TMED9, CAB39, SNX29, STT3B, LPGAT1, SETBP1, CHPT1,
ANKRD40, CD44, CACNA1D, ZBTB4, CEP290, PRKCA, MAP3K2, ATP13A3, CREBBP, MTCL1, PRPF3, SARAF, SEC22A, SMOC1, SUZ12, RABEP1, ACACA, ELAVL1, POLR2L, EIF3I, SP100, CEACAM6, PDE3A, BDP1, ZNF644,
ANKRD44, FLRT3, CREB3L2, TNPO1, SMG6, TET3, ARHGAP12, EP300, PLEKHH2, MICU2, TACC2, DIP2C, ARHGAP18, EZR, TPM1, ACBD3, RHPN2, CEMIP2, EPS8, TMEM248, ADNP, LRP10, CAMK1D, ROCK2, ZBTB38,
SCFD2, ZFYVE9, SNX25, ERRFI1, TOR1AIP2, PLEKHA5, ARF4, PLCB1, ALCAM, HACD2, SQSTM1, CLEC16A, NSD3, MAVS, SVIL, POTEF, VIM, SPTBN1, UBL4A, RICTOR, SRGAP1, TANC2, CHIC1, RNF145, PRKD3,
HIF1A, MAML2, EXOC6, SMYD3, WASHC4, MACROD2, RPS21, SPATS2L, MBTD1, ARMC9, RIN2, GMDS, SOX4, ARHGAP5, ZP3, CAPN7, TXNDC11, FCGBP, MZT2A, INSR, TANK, NCOA1, RPS16, RPS4X, FA2H,
SCRN1, NBEA, PPIB, RPAP2, MKLN1, TASOR2, THSD4, FOSL1, ANTXR1, KYNU, PAPPA, USP47, PACSIN2, USP14, DDX46, PTTG1IP, RPS8, SCN9A, ANXA2, SMIM44, MORF4L2, GPATCH2L, WWOX, IQGAP1, JMJD1C

Gene set: A549 ROXADUSTAT 10NM 24H
